Screen: Regulators of ER-autophagy in HCT 116, Prolonged amino acid starvation (16 h) using Earl’s buffered saline solution (EBSS)
Species: Homo sapiens
Database: BioGRID ORCS
Description: The authors performed a genome-wide CRISPR interference (CRISPRi) reporter-based screen to identify genes involved in autophagy mediated by the endoplasmic reticulum (ER-phagy).|Genes with a negative enhanced/inhibition fold change repressed ER-phagy upon inhibition, genes with a positive enhanced/inhibiton fold change enhanced ER-phagy upon inhibition
Cells: HCT 116 (Colorectal Cancer Cell Line)
Setup: Other, 11 Days, Prolonged amino acid starvation (16 h) using Earl’s buffered saline solution (EBSS)
Phenotype: protein/peptide accumulation
Library: CRISPRi-v2 (inhibition) (CRISPRi, inhibition, dCas9-KRAB)
Format: Pool, phenotype screen
Genes scored: 200
Analysis: Log2 Fold Change (L2FC)
Study: Liang JR (2020), PMID 32160526

Hits (200):
- VPS16: Log2FC -5.37
- PSMA5: Log2FC -4.7
- PREB (prolactin regulatory element binding): Log2FC -4.18
- ATP5PO: Log2FC -3.86
- CORO2A: Log2FC -3.8
- LRRC34: Log2FC -3.78
- PRPF4: Log2FC -3.66
- RNF113A: Log2FC -3.61
- RPL23 (ribosomal protein L23): Log2FC -3.6
- NDUFB2: Log2FC -3.5
- MMP24: Log2FC -3.43
- PSMB5: Log2FC -3.18
- HSD17B10: Log2FC -3.15
- PAPSS1: Log2FC -3.11
- PICK1: Log2FC -3.04
- TARS2: Log2FC -2.98
- DR1: Log2FC -2.97
- DLD (dihydrolipoamide dehydrogenase): Log2FC -2.96
- SERINC2: Log2FC -2.94
- ATF5: Log2FC -2.9
- RPS6KB2: Log2FC -2.78
- MMAA: Log2FC -2.74
- MRPL24: Log2FC -2.7
- CYB5B (cytochrome b5 type B): Log2FC -2.65
- NDUFS8 (NADH:ubiquinone oxidoreductase core subunit S8): Log2FC -2.51
- MAP4 (microtubule associated protein 4): Log2FC -2.49
- SGO1: Log2FC -2.47
- NDUFB4 (NADH:ubiquinone oxidoreductase subunit B4): Log2FC -2.45
- CCAR1: Log2FC -2.42
- DDX52: Log2FC -2.41
- SLC7A9: Log2FC -2.4
- PLD4: Log2FC -2.24
- MGLL: Log2FC -2.23
- VARS2: Log2FC -2.18
- ZC3H11C: Log2FC -2.16
- PIK3C3: Log2FC -2.13
- ABHD8: Log2FC -2.13
- DFFA: Log2FC -2.12
- ADAM18: Log2FC -2.11
- RACGAP1: Log2FC -2.11
- OXA1L: Log2FC -2.11
- GNAS (GNAS complex locus): Log2FC -2.1
- FGFBP3: Log2FC -2.08
- NUDCD1: Log2FC -2.03
- RBM28: Log2FC -2.02
- MTNR1A: Log2FC -1.96
- SUPV3L1: Log2FC -1.93
- GDI1: Log2FC -1.92
- NR2C1: Log2FC -1.9
- FMOD (fibromodulin): Log2FC -1.87
- NDUFA8: Log2FC -1.85
- RPL10L: Log2FC -1.84
- LEO1: Log2FC -1.8
- HLTF: Log2FC -1.77
- MRPL33: Log2FC -1.77
- KCNN3: Log2FC -1.73
- MRPL34: Log2FC -1.7
- CUL9: Log2FC -1.68
- GDAP2: Log2FC -1.64
- RIMBP2: Log2FC -1.55
- MS4A3 (membrane spanning 4-domains A3): Log2FC -1.54
- ENPP3: Log2FC -1.53
- PRELID3B: Log2FC -1.51
- ARL6IP1: Log2FC -1.49
- NDUFS2: Log2FC -1.49
- CAPN3: Log2FC -1.47
- ARSA: Log2FC -1.45
- MRPL16 (mitochondrial ribosomal protein L16): Log2FC -1.45
- ZNF711 (ZFX family zinc finger ZNF711): Log2FC -1.44
- TOR3A: Log2FC -1.41
- AARS2: Log2FC -1.41
- ANAPC10: Log2FC -1.41
- COA3: Log2FC -1.37
- MAGEA11: Log2FC -1.34
- BCS1L: Log2FC -1.33
- EI24: Log2FC -1.32
- MRPL30: Log2FC -1.31
- CHMP2A: Log2FC -1.27
- ZNF333: Log2FC -1.25
- RNF146: Log2FC -1.25
- ATG10: Log2FC -1.24
- POLG2: Log2FC -1.23
- SULT1C2: Log2FC -1.22
- NDUFS5: Log2FC -1.21
- KCNK13: Log2FC -1.2
- CHAF1A: Log2FC -1.2
- TECPR1: Log2FC -1.19
- MRPL41: Log2FC -1.18
- TRMT10C: Log2FC -1.17
- RCC1L: Log2FC -1.17
- ZNF414: Log2FC -1.16
- GP9 (glycoprotein IX platelet): Log2FC -1.14
- GRSF1 (G-rich RNA sequence binding factor 1): Log2FC -1.14
- ALYREF: Log2FC -1.12
- COA4: Log2FC -1.1
- MRPL55 (mitochondrial ribosomal protein L55): Log2FC -1.04
- CNTF: Log2FC -1.02
- ETV1 (ETS variant transcription factor 1): Log2FC -1.02
- MRPL17: Log2FC -0.991
- WIPI1: Log2FC -0.991
- PTCD1: Log2FC -0.98
- BMERB1: Log2FC -0.979
- PRUNE2 (prune homolog 2 with BCH domain): Log2FC -0.957
- MRPL22 (mitochondrial ribosomal protein L22): Log2FC -0.95
- ATP5MF: Log2FC -0.949
- SLC26A4: Log2FC -0.949
- DDRGK1: Log2FC -0.944
- POLE2: Log2FC -0.929
- ZDHHC2: Log2FC -0.924
- EPG5: Log2FC -0.914
- TMEM74: Log2FC -0.905
- WDFY3: Log2FC -0.902
- KLK6: Log2FC -0.868
- RNF183: Log2FC -0.866
- TRAPPC12: Log2FC -0.838
- LIPT2: Log2FC -0.829
- ASB16: Log2FC -0.821
- FZD6: Log2FC -0.808
- RAB5C: Log2FC -0.796
- CDK5RAP3: Log2FC -0.785
- DCLK2: Log2FC -0.782
- PIGF: Log2FC -0.758
- PRORP: Log2FC -0.7
- CEACAM5: Log2FC -0.679
- LRR1: Log2FC -0.594
- LILRB4: Log2FC 0.616
- SCUBE1: Log2FC 0.62
- TMC4: Log2FC 0.649
- BORCS5: Log2FC 0.726
- PNISR: Log2FC 0.748
- CFAP276 (cilia and flagella associated protein 276): Log2FC 0.751
- FUCA2: Log2FC 0.754
- WDR64: Log2FC 0.767
- UQCRC2: Log2FC 0.77
- DOCK2: Log2FC 0.771
- CSTB: Log2FC 0.795
- BORCS7: Log2FC 0.818
- ITIH3: Log2FC 0.824
- FOXK2: Log2FC 0.832
- OR5A2: Log2FC 0.835
- LYVE1: Log2FC 0.841
- ZPBP2 (zona pellucida binding protein 2): Log2FC 0.842
- DMXL2: Log2FC 0.848
- SHOC2: Log2FC 0.856
- COG7: Log2FC 0.858
- THOC6 (THO complex subunit 6): Log2FC 0.867
- CRYGS: Log2FC 0.871
- TMTC4: Log2FC 0.871
- TRABD2B: Log2FC 0.873
- PRSS33: Log2FC 0.876
- TC2N: Log2FC 0.879
- SERPINA3: Log2FC 0.889
- S100A6: Log2FC 0.903
- OR7E24: Log2FC 0.919
- CBLB: Log2FC 0.924
- IRS1: Log2FC 0.926
- C21orf91: Log2FC 0.928
- TMEM170A: Log2FC 0.941
- NLRP1: Log2FC 0.945
- UBE2O: Log2FC 0.979
- CUL3: Log2FC 0.993
- KRTAP2-3: Log2FC 0.998
- NCBP3: Log2FC 1.02
- NOL11: Log2FC 1.02
- ITPK1: Log2FC 1.03
- SEMA4G: Log2FC 1.05
- LACTBL1: Log2FC 1.06
- PTK2: Log2FC 1.07
- NMD3: Log2FC 1.07
- ASCC3: Log2FC 1.07
- MED21: Log2FC 1.07
- CDR2: Log2FC 1.11
- E2F8: Log2FC 1.12
- ADGRD1: Log2FC 1.12
- SCG5: Log2FC 1.12
- UBE2J1: Log2FC 1.14
- TWIST2: Log2FC 1.19
- PFDN5: Log2FC 1.19
- LY96: Log2FC 1.21
- SCD: Log2FC 1.23
- BIK: Log2FC 1.28
- LINC02875 (long independently transcribed non-coding RNA 2875): Log2FC 1.36
- CALCOCO2: Log2FC 1.4
- GCA: Log2FC 1.41
- OR56A1: Log2FC 1.48
- YJU2B (YJU2 splicing factor homolog B): Log2FC 1.49
- CHERP: Log2FC 1.5
- INTS7: Log2FC 1.51
- TPTE2: Log2FC 1.54
- ABCB9 (ATP binding cassette subfamily B member 9): Log2FC 1.63
- NUCKS1 (nuclear casein kinase and cyclin dependent kinase substrate 1): Log2FC 1.71
- JUNB: Log2FC 1.78
- FAP: Log2FC 1.85
- MMS22L: Log2FC 1.92
- RPL7A: Log2FC 2.15
- CCNC: Log2FC 2.17
- RAF1: Log2FC 3
- SNW1: Log2FC 3.2
- RSRC2 (arginine and serine rich coiled-coil 2): Log2FC 3.35
- RPS5: Log2FC 3.62
